Gene list: Allantoin_NCI-H2347
Species: Homo sapiens
Database: Harmonizome dataset Tahoe Therapeutics Tahoe 100M Perturbation Atlas
Description: Allantoin perturbation in NCI-H2347 cell line (Tahoe Therapeutics)
Set type: drug perturbation
Association: gene-drug perturbation associations by differential expression of gene following drug perturbation
Measurement: gene expression by RNA-seq

Increased expression (100):
- FN1 (fibronectin 1)
- ITGA2 (integrin subunit alpha 2)
- LAMB3 (laminin subunit beta 3)
- GAPDH (glyceraldehyde-3-phosphate dehydrogenase)
- NDRG1 (N-myc downstream regulated 1)
- GPRC5A (G protein-coupled receptor class C group 5 member A)
- DCBLD2 (discoidin, CUB and LCCL domain containing 2)
- AHNAK (AHNAK nucleoprotein)
- ERRFI1 (ERBB receptor feedback inhibitor 1)
- LAMC2 (laminin subunit gamma 2)
- TRIO (trio Rho guanine nucleotide exchange factor)
- DSPP (dentin sialophosphoprotein)
- HSP90AA1 (heat shock protein 90 alpha family class A member 1)
- SDC4 (syndecan 4)
- ALCAM (activated leukocyte cell adhesion molecule)
- KRT7 (keratin 7)
- POTEF (POTE ankyrin domain family member F)
- LMO7 (LIM domain 7)
- LOC112694756 (uncharaterized LOC112694756)
- ACTG1 (actin gamma 1)
- TACSTD2 (tumor associated calcium signal transducer 2)
- EGFR (epidermal growth factor receptor)
- ATP2B4 (ATPase plasma membrane Ca2+ transporting 4)
- CTNNB1 (catenin beta 1)
- HMGA1 (high mobility group AT-hook 1)
- TM4SF1 (transmembrane 4 L six family member 1)
- PLEC (plectin)
- FLNA (filamin A)
- FTH1 (ferritin heavy chain 1)
- ANXA2 (annexin A2)
- HSPA8 (heat shock protein family A (Hsp70) member 8)
- CTSB (cathepsin B)
- CAPN2 (calpain 2)
- ITGA3 (integrin subunit alpha 3)
- SMAD3 (SMAD family member 3)
- YWHAZ (tyrosine 3-monooxygenase/tryptophan 5-monooxygenase activation protein zeta)
- PHLDB2 (pleckstrin homology like domain family B member 2)
- BHLHE40 (basic helix-loop-helix family member e40)
- ASAP1 (ArfGAP with SH3 domain, ankyrin repeat and PH domain 1)
- ZBTB38 (zinc finger and BTB domain containing 38)
- ENO1 (enolase 1)
- PKM (pyruvate kinase M1/2)
- VGLL3 (vestigial like family member 3)
- SQSTM1 (sequestosome 1)
- ELL2 (elongation factor for RNA polymerase II 2)
- S100A10 (S100 calcium binding protein A10)
- EEF2 (eukaryotic translation elongation factor 2)
- SGMS2 (sphingomyelin synthase 2)
- DSG2 (desmoglein 2)
- NR3C1 (nuclear receptor subfamily 3 group C member 1)
- MYH9 (myosin heavy chain 9)
- CCND1 (cyclin D1)
- LDHA (lactate dehydrogenase A)
- EEF1A1 (eukaryotic translation elongation factor 1 alpha 1)
- ASPH (aspartate beta-hydroxylase)
- H1-0 (H1.0 linker histone)
- ZBTB20 (zinc finger and BTB domain containing 20)
- JUP (junction plakoglobin)
- MT2A (metallothionein 2A)
- NTN4 (netrin 4)
- HSPA5 (heat shock protein family A (Hsp70) member 5)
- UBC (ubiquitin C)
- FLNB (filamin B)
- MAL2 (mal, T cell differentiation protein 2)
- S100A6 (S100 calcium binding protein A6)
- AREG (amphiregulin)
- SACK1A (scaffolding CK1 anchoring protein A)
- LAMC1 (laminin subunit gamma 1)
- RPL4 (ribosomal protein L4)
- KRT18 (keratin 18)
- KLF6 (KLF transcription factor 6)
- DOCK5 (dedicator of cytokinesis 5)
- EZR (ezrin)
- TXNRD1 (thioredoxin reductase 1)
- ARF1 (ARF GTPase 1)
- CD44 (CD44 molecule (IN blood group))
- MSN (moesin)
- RUNX1 (RUNX family transcription factor 1)
- SEPTIN9 (septin 9)
- B4GALT5 (beta-1,4-galactosyltransferase 5)
- STEAP4 (STEAP4 metalloreductase)
- PPARG (peroxisome proliferator activated receptor gamma)
- CD55 (CD55 molecule (Cromer blood group))
- SGPP2 (sphingosine-1-phosphate phosphatase 2)
- BIRC3 (baculoviral IAP repeat containing 3)
- RNF19A (ring finger protein 19A, RBR E3 ubiquitin protein ligase)
- PABPC1 (poly(A) binding protein cytoplasmic 1)
- HSP90AB1 (heat shock protein 90 alpha family class B member 1)
- IL6ST (interleukin 6 cytokine family signal transducer)
- GRAMD2B (GRAM domain containing 2B)
- SMURF1 (SMAD specific E3 ubiquitin protein ligase 1)
- KRT8 (keratin 8)
- ICAM1 (intercellular adhesion molecule 1)
- ANO6 (anoctamin 6)
- BZW1 (basic leucine zipper and W2 domains 1)
- MAP1B (microtubule associated protein 1B)
- NEDD4L (NEDD4 like E3 ubiquitin protein ligase)
- SERPINB1 (serpin family B member 1)
- EIF4G2 (eukaryotic translation initiation factor 4 gamma 2)
- HOMER2 (homer scaffold protein 2)

Decreased expression (100):
HSP90B1, TSC22D2, GRB10, FTL, PTMA, RBPJ, KMT2E, LIMCH1, GOLGA4, ARID4B, FAM13A, PRRC2C, DYRK1A, GPBP1, ZNF292, CCNL1, STRN3, GFPT1, PIK3C2A, FNDC3B, RBM25, MSI2, LPP, ZNF207, KDM5B,
TMF1, FUT8, ARF4, ITCH, UBR5, TMEM165, CDC73, CERT1, ASH1L, SREK1, ZFAND3, AP3B1, COPA, SEC31A, PUM2, ANKRD11, SEC23A, ANKHD1, RBM39, AKAP9, SPAG9, FBXO11, MDM2, HNRNPC, UBE2H,
ATOSA, GBE1, PPP1R13B, MON2, ZNF148, GOLGB1, MCU, CNOT2, DTNA, RPL37A, PDLIM5, MARK3, BBX, BRWD1, OGA, BLZF1, ENO2, COPB1, PTPRJ, COPB2, IFRD1, MKLN1, YTHDC1, LYN, HELZ,
POLR2A, RABGEF1, UBE2D3, KMT2C, CD109, ELF2, CCNY, PICALM, FNIP1, MBOAT2, SIK3, CHD1, WAC, CBFA2T2, UBA6, WASF2, TMSB10, USP53, ARID4A, WARS1, FAM3C, KLHL24, RPL9, JMJD1C, ZSWIM6
